Alprostadil
Homo sapiens, Enrichr library LINCS L1000 Chem Pert Consensus Sigs

Set type: genes differentially expressed after treatment with a drug or compound
Resource: https://maayanlab.cloud/sigcom-lincs/#/Download

Up-regulated or higher (249):
ABCA8, ABL1, ACKR3, ADAMTS5, AKAP12, ALOX5AP, APOD, AQP3, ASCL1, ATP1B3, AURKA, BAG1, BASP1, BAZ1A, BCL3, BMP2, BSG, C1GALT1C1, C1QTNF3, C1R, C1S, C5AR1, CA12, CBLB, CCDC47,
CCL2, CCL20, CCL8, CCNA2, CCNB1, CCNB2, CCNH, CCR1, CD14, CD163, CD74, CEACAM1, CEACAM5, CEBPD, CFB, CFI, CGA, CHI3L1, CHL1, CHMP1B, CHPT1, CHSY1, COBL, COCH, COL3A1,
COLEC12, CPB1, CPE, CPS1, CREM, CSGALNACT1, CST7, CTSC, CTSG, CTSH, CXCL1, CXCL13, CXCL5, CXCL6, CXCL8, CYCS, CYP1B1, DACH1, DBF4, DCN, DCXR, DDX10, DLK1, DNAJC12, DPH2,
DUSP4, EFNA1, EIF4A3, ELOVL5, ENPP2, EPHX1, FABP5, FCGR3B, FKBP11, FMO1, FOSL2, FOXO1, FOXO4, FYN, GALNT1, GAS1, GFPT2, GGH, GJA1, GLA, GLUL, GNL3, GOLM1, GPM6B, GRIA2,
GZMB, HES1, HEY1, HMGB3, HSD11B1, HSP90B1, ID1, ID2, ID3, IFI30, IFITM1, IGF1R, IGFBP4, IGFBP5, IL1R1, IL6, IMPA2, INSIG1, ITGAV, KIF20A, KLF9, KPNA2, KRT17, KRT5, LPAR6,
LRP4, LRRC17, LTF, LUM, LXN, MAF, MAFB, MAGEA12, MAGEA3, MAGEA6, MAOB, MAP2K6, MAP3K8, MAPKAPK2, MARCKSL1, MERTK, MGP, MLLT11, MMP12, MMP9, MRPS30, MT1F, MT1G, MTUS1, NAMPT,
NDP, NEFH, NFIL3, NNMT, NR4A2, NR4A3, NTRK2, OGN, OLFM1, OLFM4, PALMD, PBK, PCK1, PCSK1, PDE10A, PDE4B, PDE4D, PDZRN3, PITPNC1, PLA2G2A, PLAUR, PLCB1, PLEKHB1, PLPP3, PON2,
PPP2R1B, PRDX2, PSMD12, PTGES, PTP4A1, PTPRD, RAB11FIP1, RARRES1, RGCC, RHOBTB3, RNASE1, S100A8, S100A9, S100P, SATB2, SELENOP, SEMA4C, SEMA6A, SERPINA1, SERPINA3, SERPINF1, SFRP1, SGK1, SH3BP5, SIDT2,
SIK1, SINHCAF, SLC12A2, SLC19A2, SLC1A1, SLC22A4, SLC26A2, SLC27A2, SLC39A14, SLC39A6, SLC39A8, SLC44A4, SLC6A14, SNCAIP, SORBS2, SOX4, SPARCL1, SPON1, SPP1, SPTSSA, SRGN, STAT3, STC1, STK26, TARP,
TBC1D4, TBX3, TCIM, TECR, TENT5A, TFF1, TFF3, TGFB3, TGIF1, TMEM45A, TMEM59, TNFAIP6, TNFSF10, TOP1, TOP2A, TREM1, TSKU, TSPAN13, TSPAN8, UBE2C, UBE2S, UGCG, VCAM1, ZNF331

Down-regulated or lower (241):
ABHD4, ACTC1, ACTR10, ADGRE1, ADGRG2, AHNAK2, AKT3, ALCAM, ALDH3A1, AMIGO2, ANXA1, ANXA4, AP1S2, ARHGAP1, ARHGAP22, ARHGAP29, ARHGEF2, ARHGEF28, ASNS, ATF4, AXL, BCL2L1, BEX4, CAMK2N1, CAPG,
CAPN2, CARD10, CASP1, CAV1, CAV2, CAVIN3, CBS, CCDC90B, CCDC92, CD52, CD9, CDC42EP3, CDH1, CDH13, CDK4, CEBPG, CEMIP, CHAC1, CHIC2, CLIP2, COL11A1, CORO1C, CRYBG1, CSTA, CX3CR1,
CYP4B1, DAPK1, DDB2, DDIT3, DDIT4, DGKA, DHRS2, DKK1, DKK3, DNAJB1, DOK5, DPYSL2, DUSP14, DUSP3, DUSP5, DUSP6, EHBP1L1, EIF5A, ELK3, EMP1, EMX2, EPHA2, ERBB2, ESYT1, FGFBP1,
FHL1, FLG, FOSL1, FOXD1, FRY, FST, FXYD5, FZD2, GADD45A, GADD45B, GAS6, GNAQ, GNPDA1, GSDME, HAPLN1, HDAC9, HERPUD1, HLA-DQA1, HMGA1, HMGA2, HOMER3, HOXB2, HOXB6, HPGD, HSPA6,
HSPB7, IER5, IFFO1, IGF2BP2, INAVA, INHBE, IRF9, ITGA3, ITGA4, ITGA6, ITGA7, JUN, KLF2, KLF6, KRCC1, KRT18, KRT19, KRT34, KRT7, L1CAM, LAMC2, LASP1, LBH, LPIN1, LTBP2,
MACF1, MAP3K7CL, MAP7D1, MET, MFAP5, MGAT4B, MGLL, MPRIP, MTHFD2, MYBL1, NAGK, NBPF10, NCOA3, NEDD4, NET1, NIT1, NT5E, OSBPL3, OXTR, P2RX1, PAFAH1B1, PCK2, PDGFC, PDLIM2, PEA15,
PHLDA2, PHLDA3, PIM1, PLA2G15, PLAAT3, PLAU, PLCB3, PLCXD1, PLEKHF2, PLEKHM1, PLXNB2, PMAIP1, PPL, PPP1R15A, PPP1R3C, PPP2R3A, PRNP, PSAT1, PSCA, PSG5, PSPH, PTGIS, PTK6, PTTG1IP, PXDC1,
PXDN, PXN, RAB32, RAB3B, RASA1, RCAN2, REC8, RGS20, RGS4, RIN3, RIPOR1, RRAGC, RTN1, RTN4, SAMD4A, SCG5, SCRN1, SDC1, SERPINB2, SERPINE2, SHMT2, SLC20A1, SLC2A6, SLC38A1, SLC38A2,
SLC3A1, SLC7A11, SLCO1B3, SMAGP, SMURF2, SNX7, SOX11, SPAG16, SPINK2, SPRY4, SRC, STEAP3, STMN2, STN1, STX6, SUMO3, SYNC, TAOK3, TCEA1, TES, TGFBR2, TH, TMEM40, TNS3, TP53I3,
TRIB3, TRIM22, TRIOBP, TSC22D3, TXNIP, TXNRD1, UCP2, UPP1, VEGFC, WNT5B, YWHAH, ZBED2, ZBTB18, ZFP36L1, ZMIZ1, ZSCAN18
